Gene list: AE-95-KU30_1uM
Species: Homo sapiens
Database: Harmonizome dataset NIBR DRUG-seq U2OS MoA Box Gene Expression Profiles
Description: Dose=1uM, Kmup-1, Guanylate Cyclase Activators;Phosphodiesterase Inhibitors;Potassium Channel Activators targeting HTR2A, HTR2B, HTR2C (Novartis, 10453764)
Link: https://pubchem.ncbi.nlm.nih.gov/compound/10453764
Set type: drug perturbation
Association: gene-drug perturbation associations by differential expression of gene following drug perturbation
Measurement: gene expression by RNA-seq

Increased expression (19):
- TIMM8B (translocase of inner mitochondrial membrane 8 homolog B)
- EEF1D (eukaryotic translation elongation factor 1 delta)
- BLVRB (biliverdin reductase B)
- SRMS (src-related kinase lacking C-terminal regulatory tyrosine and N-terminal myristylation sites)
- S100A9 (S100 calcium binding protein A9)
- RPL29 (ribosomal protein L29)
- RUVBL2 (RuvB like AAA ATPase 2)
- DPM3 (dolichyl-phosphate mannosyltransferase subunit 3, regulatory)
- MZT2B (mitotic spindle organizing protein 2B)
- GSTO1 (glutathione S-transferase omega 1)
- CDC20 (cell division cycle 20)
- NDUFA3 (NADH:ubiquinone oxidoreductase subunit A3)
- RPS19 (ribosomal protein S19)
- EDF1 (endothelial differentiation related factor 1)
- RPS9 (ribosomal protein S9)
- FAU (FAU ubiquitin like and ribosomal protein S30 fusion)
- HSPB1 (heat shock protein family B (small) member 1)
- S100A6 (S100 calcium binding protein A6)
- SSR4 (signal sequence receptor subunit 4)

Decreased expression (4):
EBPL, KDM1A, UBE2J1, ARFGAP3
